Organism: Homo sapiens
Source: Enrichr library Sciplex Drug Perturbation Signatures 2025
Set type: genes differentially expressed after treatment with a drug or compound
Resource: https://jaspar.elixir.no/

Up-regulated or higher (498):
BCL9L, COXFA4, RNF10, GPSM2, PARD3B, CD81, ZNRF3, SERPINB1, PGRMC2, SORT1, RAB7A, CEP85L, HSP90AA1, KLHL22, VCL, NPM1, CLNS1A, AFTPH, BRD4, VPS8, COX8A, AP2S1, ENO1, UQCRC2, NCOA1,
MACF1, LDHB, ITPR1, EEF2, HEATR1, ILF3, CTSB, SDAD1, UQCRQ, LDB2, SFT2D2, RPS11, PRKAR1A, TIMP1, P4HB, STIP1, RPL10A, SPPL2B, MBNL1, TRA2A, ELP4, MYCBP2, HM13, SNAP29, RPL13A,
FBXO34, VPS41, SDF4, CCDC88A, TBCE, NES, PPP1R8, ARMC8, DDIT4, RANBP2, DSCAM, ATP6V0E1, KIAA1958, NHLRC3, PHF20L1, PRRC2C, P2RX1, CDH12, HDAC1, GABRE, SF1, ATP5F1D, MYO18B, ADAM10, SIMC1,
MAML2, DHX9, PRKD3, KDELR1, DCAF7, GRB2, DDX56, RBM3, XIAP, BICD1, LOC112694756, NCALD, STAT5B, AP2M1, PCBP2, VPS13B, INTS10, GOLGA4, SLC30A6, NAA40, PRKN, RREB1, NSMAF, MFSD12, GLG1,
ESRRB, CPEB3, SLC35F5, TFRC, CAVIN1, RPS24, PLAGL1, RAB3GAP1, PSMB1, TLN1, MCF2L2, PRAME, WDR59, KIAA0232, SPTBN1, MMUT, PGK1, WDR75, CILP, WDR11, ST3GAL2, MSMO1, SCMH1, SMG7, ITPR3,
UBE2L3, COG5, AMN1, CMBL, BTNL9, FDPS, PLCB1, RSRC2, TET1, EZR, PSPC1, TRIM38, CCNB1, DCAF11, BAZ2A, PUM3, MMP12, GPC5, BSG, USP32, KLHDC10, NUMB, MEF2C, HSPA5, CDKN1C,
LRPPRC, AK1, SEC24A, MTDH, CEP295, EPN2, RPLP2, ZNFX1, LIN52, TUBB, HIPK2, SEMA3A, ANK1, ACTG1, FUS, SF3B2, GOLGA2, PSMD14, AKR1C1, ATF6, RPLP1, PTGES3, PHC3, MEIOB, FUBP1,
HEXB, GSR, TRAK1, SFSWAP, MRPS11, EIF2S2, BLMH, CMC4, USP33, ABCF2, YIF1B, SMARCA5, METAP2, ANKRD28, TMEM135, RPS17, PMPCA, SET, CD55, NEMF, VIM, CHML, PSMD1, CLCN3, MARCHF3,
LRIF1, BMP2K, FTH1, ATF5, APPBP2, FAM13A, CCDC32, USP21, NECTIN2, NLRP1, DMD, SMYD3, HIP1, MASTL, FLYWCH1, P4HA1, ARL5A, AP3D1, KRT18, SNAP23, SENP5, DNPEP, QKI, SLC10A7, THOC2,
ERGIC2, NAMPT, SSH2, SCN9A, SF3A2, ARHGAP6, PDLIM5, PFN1, PICALM, RPL15, CARD11, PSMA4, IGF1, ABL2, FLNC, RPS3, YWHAB, CELF1, AGPAT5, FBXW7, TPM4, KPNA6, MYDGF, SSR2, RPL7L1,
DDX50, RAI14, FRYL, FAT1, EIF3D, USP12, RPLP0, PKM, SLC39A14, UBE2O, KCNQ5, RPS27, SLC20A1, CDK5RAP2, POM121, OGDH, NUP43, MTCL2, TRPC4AP, CCDC47, CDK19, LAPTM4B, HP1BP3, NIPBL, GSK3B,
ETFB, TRIM5, HNRNPUL1, MTG2, CHEK1, CBL, ROBO2, MORC2, NUP155, RPS5, SLC35F2, SESN2, MCAM, TP63, SAMD4A, KRIT1, NCK2, RCSD1, CSDE1, ARID3A, ANKRD26, SCAF8, TRNAU1AP, BTAF1, DNAJB14,
RPL32, TMEM120B, TAGLN2, PLEKHA2, ZNF445, ATAD2B, EXOC6B, SECISBP2L, DMXL2, SQLE, ZNF106, PEAK1, ATP6V1A, PTK2B, RSL1D1, DCAF6, TTC17, CCT5, AHI1, IKBKB, RNF145, NUCB2, PTGES2, HYCC1, MAZ,
NIPA1, DENND4C, YARS2, SEL1L, CELF2, RPS23, ATM, SUMO2, EIF5B, CANX, TMBIM6, MYO1D, CMSS1, NR2F2, RPL5, SEC24D, CALU, RBM15, STXBP5, HERC1, NUP160, SMC4, ATP6AP2, ANKS6, LMAN1,
BLTP3A, CDCP1, DIPK1A, TNRC18, DCP1A, PIP4K2A, FOXJ3, UBR5, MKRN1, RSRP1, NAP1L1, OSBP, DNAJC10, RB1CC1, WDSUB1, NF1, AGAP1, CREB1, RPS9, COPS2, MARCHF6, TOX4, MAP4, RPL18, DESI2,
CALR, PNISR, RPS18, UBN2, RIC8B, AP1G1, RHAG, RBM28, TBL1X, MAP4K4, RUNX1, SLC31A1, RAB2A, CENPB, SLC25A5, SAMD8, ORAI2, MFHAS1, FADS2, LMNA, WDFY2, EXT1, TFCP2, TMEM245, AHCYL2,
RPL8, RPL37, CLIC1, FTL, HSPG2, SIPA1L1, NUP214, CADM2, PTP4A2, SUPT16H, IQGAP2, RNF13, MBTD1, PIEZO1, EPHB6, TOP2A, TMC6, SMG6, SON, CREB3L2, PRRC2B, ILRUN, RPL7A, TGFB1, GAB2,
TPR, LIN54, KDM2A, ASCC3, UBXN4, JARID2, CLASP1, SETD2, POLG2, ADTRP, DEK, UPF2, KRT8, BMAL2, UBB, PRPF40A, PPIP5K2, ADAMTSL4, MRPS18B, ATP5PD, FCGR2A, RNASE3, HYOU1, METTL15, LRBA,
ESYT1, TOP1, VCP, LAMP2, TCF12, PIK3CB, SLC2A3, SEC31A, PDCD6IP, RALGAPB, GMPR, RPS8, LAMP1, SUSD1, RPL27, RBMX, YWHAE, LAMB1, EMSY, NUP210, TACC1, HMGCS1, IQSEC2, EPRS1, BCAS3,
HNRNPA2B1, SSX1, DTL, PRKX, PHTF1, FBXL13, PAN3, SSR3, TSC22D2, WDR26, PHIP, COQ4, DIAPH1, ZBTB38, HSP90B1, NUFIP2, RPS2, PPP2R5E, RPS21, IGF2BP1, H4C8, CDC42, ADGRB3

Down-regulated or lower (500):
AATF ABHD2 ABL1 ACAP2 ACBD6 ACIN1 ACTN4 ADAMTS3 ADGRV1 AFG2A AGPAT3 AGPAT4 AGPS AHCTF1 AKAP11 AKAP9 ALDH1A2 ANKRD11 ANKRD27 ANO10 AOPEP APBB2 ARHGAP11B ARHGAP18 ARHGAP24
ARID1B ARID4B ASAP1 ASH1L ASH2L ATAD3B ATAD5 ATF7IP2 ATG10 ATP2B1 ATP5MC2 ATRX AVL9 B3GALNT2 BAIAP2L1 BAZ1B BBX BIN3 BLM BRAF BRCA1 BRWD1 CAB39 CABIN1 CACUL1
CAMTA1 CAPRIN1 CAPZB CARS1 CATSPERB CBFA2T2 CCDC18 CCDC91 CCT3 CD84 CDC14A CDC25C CDC27 CDC42BPA CDC73 CDCA2 CDK17 CDK6 CDKAL1 CEMIP2 CENPC CENPP CEP170 CEP57 CFAP251
CHCHD3 CHCHD6 CHD1 CHD8 CHD9 CHST11 CLASRP CMIP CNKSR3 CNOT10 COLGALT2 COMMD1 COPA CORO1C CPEB1 CPED1 CR1L CREBBP CSMD1 CSPP1 CYFIP1 CYRIB DBT DCAF10 DDB1
DDHD1 DDX17 DDX46 DEAF1 DENND1A DEPDC1B DIAPH3 DIS3L DLG5 DLGAP3 DNAJC2 DPY19L3 DSPP DST DYRK1A E2F3 ECD ECE1 EHBP1 EHMT1 EIF2B3 EIF2S3 EIF3H EIF3I EIF4G2
ELOVL5 ELOVL6 ELP6 EMC3 ENOSF1 EPB41 ERC1 ERCC6 ERI1 ERI3 EVI5 EXOC2 EYA3 FAF1 FAH FAM168B FAM193A FAM222B FAM3C FANCA FASN FASTKD1 FBH1 FBXO11 FBXO28
FBXO42 FCHO2 FGF13 FHIT FTO G3BP1 GCC2 GDNF GIGYF2 GLCCI1 GMPS GNPDA1 GOLGA3 GOLPH3 GRAMD1A GSE1 GTF2E2 GYPE HBE1 HBG1 HBG2 HDLBP HLCS HLTF HNRNPD
HNRNPR HNRNPU HSPA9 HSPB1 IFNGR2 IGF2BP2 IGFBP5 IMMP2L IQGAP1 ITSN2 JADE1 JPT1 KAT6A KDM2B KDM4B KDM4C KIF14 KIF18B KIF20B KIF2A KIF2C KIF5B KLF3 KMT2C KMT5A
KNL1 LARS1 LBR LCOR LCORL LGR4 LMBR1 LRRFIP2 LTN1 LUC7L LYRM7 MACC1 MACROD1 MAD1L1 MAN1A1 MAN1A2 MAP2K5 MAPK1 MAST2 MCM8 MCPH1 MED13 MED13L MED27 MEIS2
MELK MFGE8 MGA MIB1 MKI67 MKLN1 MLXIP MORC3 MRTFB MTF2 MTHFD1L MTMR12 MTPN MTR MUSK MYL6 MYO19 NAA15 NAE1 NCAPG2 NCOA3 NDE1 NEK1 NFATC2IP NFIA
NFX1 NIBAN1 NLN NMT1 NOL8 NPAT NR2C1 NR3C1 NR6A1 NRDC NSD1 NUP107 NUP54 NUP98 NUSAP1 OGA OGT OLA1 OPHN1 ORC5 OSBPL8 PABPC1 PACS1 PANK3 PARD3
PARN PCDH9 PCMTD1 PCSK7 PDE3B PDIA5 PDPK1 PDS5A PDSS2 PEX14 PEX6 PHACTR2 PHF12 PI4KA PIBF1 PIP5K1B PIP5K1C PITPNA PITPNB PKP4 PLCL1 PLIN4 POLA1 POLE2 POLK
POLR2J3 POLR2L POU2F1 PPARGC1B PPFIA1 PPIL2 PPP1R12A PPP2R5C PPP3CC PPP4R2 PPP6C PPP6R3 PRDX3 PRKAA1 PRKCB PRKCQ PRMT3 PRNP PSMD2 PSMD5 PSME4 PTBP3 PTCD3 PTER PTGER3
PTMA PTPN4 PUS7 QPCTL RAB11FIP3 RAB14 RAB27A RAB40C RAB6A RABGAP1L RAD21 RAD54L RALY RASSF3 RAVER1 RB1 RBBP7 RBM6 RCC2 RCOR1 RDX REEP3 RELCH RELN RERE
RFC2 RFWD3 RFX2 RHBDD2 RHD RHEB RICTOR RNF157 RNF168 ROCK2 RPS6KA1 RRAS2 RSRC1 RTN4 RUNDC1 RYBP S100A11 SAFB SASS6 SCLT1 SCYL2 SEC24B SEMA4B SEPTIN9 SETDB1
SF3A3 SFPQ SFXN1 SH2B3 SH3GL3 SINHCAF SIPA1L3 SLBP SLC25A17 SLC25A21 SLC25A37 SLC38A1 SLC39A10 SLC39A11 SLC6A6 SLC71A2 SLC7A1 SMARCC1 SMARCC2 SMIM44 SMPD4 SMURF1 SND1 SNX3 SOCS5
SPAG9 SPIDR SPTA1 SPTLC2 SRPK2 SSX2IP ST3GAL3 STAG2 STAT3 STAT5A STIM2 STK24 STT3A STXBP4 SUPT3H SUSD6 SYMPK TAF1 TAF3 TANGO2 TANK TASOR2 TASP1 TBC1D15 TBC1D22A
TBC1D5 TBL1XR1 TCF20 TCF25 TET3 TGFBR3 TJP1 TLK1 TMEM209 TMEM50B TMEM87B TNFRSF8 TNIK TOMM70 TPI1 TPM3 TPT1 TRA2B TRAPPC10 TRAPPC12 TRAPPC8 TRIM24 TRIM44 TRIM56 TRUB2
TTC7B TTI1 TYW1 UBA2 UBA6 UBE2D3 UBE2E3 UBE3C UBR1 UGCG UGGT1 UGGT2 UHRF1 UQCRH URB1 USP39 USP47 USP48 UTP20 VKORC1L1 VPS53 WASL WDPCP WDR4 WDR44
WDR7 WRN WSB1 WWOX WWP2 XPO1 XRCC5 YWHAZ YY1AP1 ZBTB11 ZC3H3 ZC3H8 ZCCHC7 ZEB2 ZFC3H1 ZFPM1 ZFPM2 ZMYM4 ZNF215 ZNF33A ZNF451 ZNF518A ZNF74 ZYG11A ZZZ3

Gene set: K562 SRT1720 HCL 100NM 24H
